Set: AE-18-RD27_1uM
Species: Homo sapiens
Database: Harmonizome dataset NIBR DRUG-seq U2OS MoA Box Gene Expression Profiles
Description: Dose=1uM, 2-Methoxy-4-amino-5-chlorobenzoic acid 2-(diethylamino)ethyl ester, 5-HT4 and 5-HT3 antagonist targeting HTR4, HTR3B, HTR3C, HTR3D, HTR3E (Novartis, 5191)
Link: https://pubchem.ncbi.nlm.nih.gov/compound/5191
Set type: drug perturbation
Association: gene-drug perturbation associations by differential expression of gene following drug perturbation
Measurement: gene expression by RNA-seq

Increased expression (3):
RPLP2, COX5B, NEDD8

Decreased expression (23):
- NFKBIA (NFKB inhibitor alpha)
- RBPJ (recombination signal binding protein for immunoglobulin kappa J region)
- MYL6 (myosin light chain 6)
- LRRC37B (leucine rich repeat containing 37B)
- RXYLT1 (ribitol xylosyltransferase 1)
- RPL11 (ribosomal protein L11)
- TOR1B (torsin family 1 member B)
- SPG21 (SPG21 abhydrolase domain containing, maspardin)
- UBAP2 (ubiquitin associated protein 2)
- CDC20 (cell division cycle 20)
- HRNR (hornerin)
- RPS14 (ribosomal protein S14)
- DCAF7 (DDB1 and CUL4 associated factor 7)
- CMTM3 (CKLF like MARVEL transmembrane domain containing 3)
- ZNF740 (zinc finger protein 740)
- GOLGA4 (golgin A4)
- WTAP (WT1 associated protein)
- FRMD5 (FERM domain containing 5)
- USP21 (ubiquitin specific peptidase 21)
- IFNGR1 (interferon gamma receptor 1)
- FHL2 (four and a half LIM domains 2)
- PSMD12 (proteasome 26S subunit, non-ATPase 12)
- SAV1 (salvador family WW domain containing protein 1)
